Organism: Homo sapiens
Source: Harmonizome dataset Carcinogenome Chemical Perturbation Carcinogenicity Signatures
Set type: small molecule perturbation
Association: gene-small molecule perturbation associations by differential expression of gene following small molecule perturbation
Measurement: gene expression by L1000 assay

Increased expression (55):
LGMN, CCP110, WFS1, TIMP2, C2CD2, FKBP14, SRC, APOE, TEX10, ABL1, RPS6KA1, NDUFB2, TFF3, LYN, STMN4, BMP6, ITFG1, TH, MFSD1, TNFRSF10D, ST3GAL5, GLB1L2, CTSZ, SPA17, IL33,
BLMH, ISL1, CCNA1, BCR, FSD1, RPIA, NUDT11, TSNAXIP1, METTL4, CCDC81, FRS2, CASP7, TULP4, CEP170, IL20RA, GCC1, TGFB1I1, SETD6, SSBP1, CBLL1, LY86, CALML4, ARC, TERT, EGLN1,
SYK, HMMR, TMEM260, DBN1, EIF4ENIF1

Decreased expression (42):
- SLC5A6 (solute carrier family 5 member 6)
- RNF167 (ring finger protein 167)
- HAT1 (histone acetyltransferase 1)
- NUP85 (nucleoporin 85)
- LLGL2 (LLGL scribble cell polarity complex component 2)
- AMDHD2 (amidohydrolase domain containing 2)
- MRPL58 (mitochondrial ribosomal protein L58)
- KRT14 (keratin 14)
- SLC2A6 (solute carrier family 2 member 6)
- TIMP1 (TIMP metallopeptidase inhibitor 1)
- TUBA4A (tubulin alpha 4a)
- MRPS7 (mitochondrial ribosomal protein S7)
- KCTD2 (potassium channel tetramerization domain containing 2)
- NT5C (5', 3'-nucleotidase, cytosolic)
- CREB1 (cAMP responsive element binding protein 1)
- TMEM94 (transmembrane protein 94)
- CASKIN2 (CASK interacting protein 2)
- CCL17 (C-C motif chemokine ligand 17)
- ETV7 (ETS variant transcription factor 7)
- SPSB3 (splA/ryanodine receptor domain and SOCS box containing 3)
- SERPINE1 (serpin family E member 1)
- PRCP (prolylcarboxypeptidase)
- ACTN4 (actinin alpha 4)
- XRCC1 (X-ray repair cross complementing 1)
- ZBED5 (zinc finger BED-type containing 5)
- CLUH (CLUH binding protein of NUMT mRNA)
- TXNDC5 (thioredoxin domain containing 5)
- TOMM40 (translocase of outer mitochondrial membrane 40)
- AARS1 (alanyl-tRNA synthetase 1)
- VMP1 (vacuole membrane protein 1)
- PIEZO1 (piezo type mechanosensitive ion channel component 1 (Er blood group))
- PAF1 (PAF1 component of Paf1/RNA polymerase II complex)
- TAC4 (tachykinin precursor 4)
- SLC50A1 (solute carrier family 50 member 1)
- CCNL2 (cyclin L2)
- PRPF3 (pre-mRNA processing factor 3)
- ZBTB32 (zinc finger and BTB domain containing 32)
- CDR2L (cerebellar degeneration related protein 2 like)
- SAP30BP (SAP30 binding protein)
- SUMO4 (small ubiquitin like modifier 4)
- EMD (emerin)
- PRX (periaxin)

Gene set: CRCGN015_MCF10A.TP53.M_24H:C17
1-nitronaphthalene 33.66 um perturbation at 24 h in MCF10A.TP53.M (Carcinogenome)
